Gene set: Trametinib_MIA PaCa-2
Species: Homo sapiens
Database: Harmonizome dataset Tahoe Therapeutics Tahoe 100M Perturbation Atlas
Description: Trametinib perturbation in MIA PaCa-2 cell line (Tahoe Therapeutics)
Set type: drug perturbation
Association: gene-drug perturbation associations by differential expression of gene following drug perturbation
Measurement: gene expression by RNA-seq

Increased expression (100):
- GPRC5A (G protein-coupled receptor class C group 5 member A)
- GAPDH (glyceraldehyde-3-phosphate dehydrogenase)
- COL5A2 (collagen type V alpha 2 chain)
- SOD2 (superoxide dismutase 2)
- WARS1 (tryptophanyl-tRNA synthetase 1)
- DST (dystonin)
- TP63 (tumor protein p63)
- EEF2 (eukaryotic translation elongation factor 2)
- SCD (stearoyl-CoA desaturase)
- EGFR (epidermal growth factor receptor)
- LDHA (lactate dehydrogenase A)
- CFB (complement factor B)
- SEMA3C (semaphorin 3C)
- APOLD1 (apolipoprotein L domain containing 1)
- DPYD (dihydropyrimidine dehydrogenase)
- RNF213 (ring finger protein 213)
- EPHA4 (EPH receptor A4)
- AHNAK (AHNAK nucleoprotein)
- ANXA1 (annexin A1)
- PGK1 (phosphoglycerate kinase 1)
- PARP14 (poly(ADP-ribose) polymerase family member 14)
- ERO1A (endoplasmic reticulum oxidoreductase 1 alpha)
- MYOF (myoferlin)
- BABAM2 (BRISC and BRCA1 A complex member 2)
- STXBP5 (syntaxin binding protein 5)
- ADAR (adenosine deaminase RNA specific)
- GNPDA1 (glucosamine-6-phosphate deaminase 1)
- GNGT1 (G protein subunit gamma transducin 1)
- PLK2 (polo like kinase 2)
- IFIT2 (interferon induced protein with tetratricopeptide repeats 2)
- SYNE2 (spectrin repeat containing nuclear envelope protein 2)
- TMEM123 (transmembrane protein 123)
- TNFAIP2 (TNF alpha induced protein 2)
- ENO1 (enolase 1)
- TNS3 (tensin 3)
- DYNC1H1 (dynein cytoplasmic 1 heavy chain 1)
- KMT2C (lysine methyltransferase 2C)
- IFIT1 (interferon induced protein with tetratricopeptide repeats 1)
- MBNL2 (muscleblind like splicing regulator 2)
- IFIT3 (interferon induced protein with tetratricopeptide repeats 3)
- VIM (vimentin)
- TANC2 (tetratricopeptide repeat, ankyrin repeat and coiled-coil containing 2)
- PHF21A (PHD finger protein 21A)
- STAT1 (signal transducer and activator of transcription 1)
- EIF2AK2 (eukaryotic translation initiation factor 2 alpha kinase 2)
- BIRC3 (baculoviral IAP repeat containing 3)
- SFTPA2 (surfactant protein A2)
- PABPC1 (poly(A) binding protein cytoplasmic 1)
- CD109 (CD109 molecule)
- SMG1 (SMG1 nonsense mediated mRNA decay associated PI3K related kinase)
- KTN1 (kinectin 1)
- YEATS2 (YEATS domain containing 2)
- BCAS3 (BCAS3 microtubule associated cell migration factor)
- SQSTM1 (sequestosome 1)
- HDLBP (high density lipoprotein binding protein)
- CANX (calnexin)
- PTTG1IP (PTTG1 interacting protein)
- CUL4B (cullin 4B)
- MB21D2 (Mab-21 domain containing 2)
- CSNK1A1 (casein kinase 1 alpha 1)
- AHNAK2 (AHNAK nucleoprotein 2)
- CALR (calreticulin)
- HSP90AB1 (heat shock protein 90 alpha family class B member 1)
- NPEPPS (aminopeptidase puromycin sensitive)
- RUNX1 (RUNX family transcription factor 1)
- CLIC4 (CLIC family member 4)
- ALDH1A1 (aldehyde dehydrogenase 1 family member A1)
- ARRDC3 (arrestin domain containing 3)
- RIGI (RNA sensor RIG-I)
- BPTF (bromodomain PHD finger transcription factor)
- ANKRD50 (ankyrin repeat domain 50)
- ADGRG6 (adhesion G protein-coupled receptor G6)
- EPB41 (erythrocyte membrane protein band 4.1)
- SEMA3A (semaphorin 3A)
- PRRC2C (proline rich coiled-coil 2C)
- STAT3 (signal transducer and activator of transcription 3)
- LOC112694756 (uncharaterized LOC112694756)
- MYH9 (myosin heavy chain 9)
- CLIP1 (CAP-Gly domain containing linker protein 1)
- IFIH1 (interferon induced with helicase C domain 1)
- KDM3A (lysine demethylase 3A)
- CSDE1 (cold shock domain containing E1)
- HNRNPU (heterogeneous nuclear ribonucleoprotein U)
- CEP350 (centrosomal protein 350)
- B2M (beta-2-microglobulin)
- FAM13A (family with sequence similarity 13 member A)
- TXNRD1 (thioredoxin reductase 1)
- OAS2 (2'-5'-oligoadenylate synthetase 2)
- RSAD2 (radical S-adenosyl methionine domain containing 2)
- TRERF1 (transcriptional regulating factor 1)
- DENND5B (DENN domain containing 5B)
- ATRX (ATRX chromatin remodeler)
- PTPRJ (protein tyrosine phosphatase receptor type J)
- SPAG9 (sperm associated antigen 9)
- SSH2 (slingshot protein phosphatase 2)
- P4HA1 (prolyl 4-hydroxylase subunit alpha 1)
- RAD51B (RAD51 paralog B)
- IFI6 (interferon alpha inducible protein 6)
- TRIM56 (tripartite motif containing 56)
- MAML2 (mastermind like transcriptional coactivator 2)

Decreased expression (100):
- CAPRIN2 (caprin family member 2)
- TMSB10 (thymosin beta 10)
- MT2A (metallothionein 2A)
- SLC4A7 (solute carrier family 4 member 7)
- PTMA (prothymosin alpha)
- TM4SF1 (transmembrane 4 L six family member 1)
- PDE10A (phosphodiesterase 10A)
- IMMP2L (inner mitochondrial membrane peptidase subunit 2)
- ZDHHC14 (zDHHC palmitoyltransferase 14)
- HSP90AA1 (heat shock protein 90 alpha family class A member 1)
- NFAT5 (nuclear factor of activated T cells 5)
- SDK1 (sidekick cell adhesion molecule 1)
- HSPA5 (heat shock protein family A (Hsp70) member 5)
- RAB7A (RAB7A, member RAS oncogene family)
- EGR1 (early growth response 1)
- HIVEP3 (HIVEP zinc finger 3)
- HSP90B1 (heat shock protein 90 beta family member 1)
- SRGAP1 (SLIT-ROBO Rho GTPase activating protein 1)
- TPT1 (tumor protein, translationally-controlled 1)
- ERRFI1 (ERBB receptor feedback inhibitor 1)
- CADM2 (cell adhesion molecule 2)
- NPAS2 (neuronal PAS domain protein 2)
- RPL35A (ribosomal protein L35a)
- RABGEF1 (RAB guanine nucleotide exchange factor 1)
- ARHGAP5 (Rho GTPase activating protein 5)
- FMNL2 (formin like 2)
- CSMD3 (CUB and Sushi multiple domains 3)
- CD44 (CD44 molecule (IN blood group))
- PSD3 (pleckstrin and Sec7 domain containing 3)
- RPS6 (ribosomal protein S6)
- IL1RAPL1 (interleukin 1 receptor accessory protein like 1)
- HMGA1 (high mobility group AT-hook 1)
- ITGB1 (integrin subunit beta 1)
- WWTR1 (WW domain containing transcription regulator 1)
- PHLDA1 (pleckstrin homology like domain family A member 1)
- NAV2 (neuron navigator 2)
- ZSWIM6 (zinc finger SWIM-type containing 6)
- PTK2 (protein tyrosine kinase 2)
- PTPN12 (protein tyrosine phosphatase non-receptor type 12)
- RASSF8 (Ras association domain family member 8)
- SPRY4 (sprouty RTK signaling antagonist 4)
- MACF1 (microtubule actin crosslinking factor 1)
- NT5E (5'-nucleotidase ecto)
- TOP1 (DNA topoisomerase I)
- SERPINE1 (serpin family E member 1)
- PYGL (glycogen phosphorylase L)
- FOSL1 (FOS like 1, AP-1 transcription factor subunit)
- KMT2E (lysine methyltransferase 2E (inactive))
- ADARB1 (adenosine deaminase RNA specific B1)
- RPS19 (ribosomal protein S19)
- CMIP (c-Maf inducing protein)
- TSC22D1 (TSC22 domain family member 1)
- RTTN (rotatin)
- MCTP1 (multiple C2 and transmembrane domain containing 1)
- GLS2 (glutaminase 2)
- SMURF1 (SMAD specific E3 ubiquitin protein ligase 1)
- TGM2 (transglutaminase 2)
- OSBPL8 (oxysterol binding protein like 8)
- THSD4 (thrombospondin type 1 domain containing 4)
- LRRFIP1 (LRR binding FLII interacting protein 1)
- P4HB (prolyl 4-hydroxylase subunit beta)
- NHSL1 (NHS like 1)
- ZEB1 (zinc finger E-box binding homeobox 1)
- SLCO4A1 (solute carrier organic anion transporter family member 4A1)
- MGAT5 (alpha-1,6-mannosylglycoprotein 6-beta-N-acetylglucosaminyltransferase)
- TNFRSF6B (TNF receptor superfamily member 6b)
- AGAP1 (ArfGAP with GTPase domain, ankyrin repeat and PH domain 1)
- RPS8 (ribosomal protein S8)
- KCNMA1 (potassium calcium-activated channel subfamily M alpha 1)
- ETV5 (ETS variant transcription factor 5)
- EFNA5 (ephrin A5)
- RPL37A (ribosomal protein L37a)
- SPRED2 (sprouty related EVH1 domain containing 2)
- UAP1 (UDP-N-acetylglucosamine pyrophosphorylase 1)
- GMDS (GDP-mannose 4,6-dehydratase)
- DENND1A (DENN domain containing 1A)
- MCL1 (MCL1 apoptosis regulator, BCL2 family member)
- MARK3 (microtubule affinity regulating kinase 3)
- UPP1 (uridine phosphorylase 1)
- SNX14 (sorting nexin 14)
- RPL36 (ribosomal protein L36)
- PIAS2 (protein inhibitor of activated STAT 2)
- TNFRSF10D (TNF receptor superfamily member 10d)
- FLNB (filamin B)
- CDK6 (cyclin dependent kinase 6)
- RAPH1 (Ras association (RalGDS/AF-6) and pleckstrin homology domains 1)
- POLA1 (DNA polymerase alpha 1, catalytic subunit)
- RPL26 (ribosomal protein L26)
- PSMD14 (proteasome 26S subunit, non-ATPase 14)
- ALDH1A3 (aldehyde dehydrogenase 1 family member A3)
- KPNA4 (karyopherin subunit alpha 4)
- STK17A (serine/threonine kinase 17a)
- ASAP2 (ArfGAP with SH3 domain, ankyrin repeat and PH domain 2)
- INTS6 (integrator complex subunit 6)
- BCAR3 (BCAR3 adaptor protein, NSP family member)
- FAF1 (Fas associated factor 1)
- ZNF217 (zinc finger protein 217)
- RPLP1 (ribosomal protein lateral stalk subunit P1)
- RPL28 (ribosomal protein L28)
- ITPR3 (inositol 1,4,5-trisphosphate receptor type 3)
